Gene list: Irinotecan (hydrochloride)_NCI-H2030
Species: Homo sapiens
Database: Harmonizome dataset Tahoe Therapeutics Tahoe 100M Perturbation Atlas
Description: Irinotecan (hydrochloride) perturbation in NCI-H2030 cell line (Tahoe Therapeutics)
Set type: drug perturbation
Association: gene-drug perturbation associations by differential expression of gene following drug perturbation
Measurement: gene expression by RNA-seq

Increased expression (100):
- ACTG1 (actin gamma 1)
- TMSB10 (thymosin beta 10)
- ERO1A (endoplasmic reticulum oxidoreductase 1 alpha)
- RPL23 (ribosomal protein L23)
- ANKRD11 (ankyrin repeat domain 11)
- FTH1 (ferritin heavy chain 1)
- TPM3 (tropomyosin 3)
- HSP90AA1 (heat shock protein 90 alpha family class A member 1)
- FAM168A (family with sequence similarity 168 member A)
- SRRM2 (serine/arginine repetitive matrix 2)
- TPD52 (tumor protein D52)
- HSPA8 (heat shock protein family A (Hsp70) member 8)
- BASP1 (brain abundant membrane attached signal protein 1)
- DYNC1H1 (dynein cytoplasmic 1 heavy chain 1)
- USP3 (ubiquitin specific peptidase 3)
- EIF1 (eukaryotic translation initiation factor 1)
- P4HB (prolyl 4-hydroxylase subunit beta)
- RPS20 (ribosomal protein S20)
- RPL13A (ribosomal protein L13a)
- ZNF292 (zinc finger protein 292)
- PPP1R15A (protein phosphatase 1 regulatory subunit 15A)
- MACF1 (microtubule actin crosslinking factor 1)
- PTK2 (protein tyrosine kinase 2)
- AKAP13 (A-kinase anchoring protein 13)
- HLA-B (major histocompatibility complex, class I, B)
- FLNA (filamin A)
- PDE4D (phosphodiesterase 4D)
- RNF145 (ring finger protein 145)
- TAGLN2 (transgelin 2)
- LOC112694756 (uncharaterized LOC112694756)
- CALR (calreticulin)
- IGFBP3 (insulin like growth factor binding protein 3)
- AHNAK (AHNAK nucleoprotein)
- HNRNPM (heterogeneous nuclear ribonucleoprotein M)
- LMNA (lamin A/C)
- PRRC2A (proline rich coiled-coil 2A)
- ARHGAP12 (Rho GTPase activating protein 12)
- HLA-A (major histocompatibility complex, class I, A)
- ARHGAP26 (Rho GTPase activating protein 26)
- MEF2D (myocyte enhancer factor 2D)
- HNRNPA1 (heterogeneous nuclear ribonucleoprotein A1)
- PTPRJ (protein tyrosine phosphatase receptor type J)
- PGK1 (phosphoglycerate kinase 1)
- ZFAND3 (zinc finger AN1-type containing 3)
- YWHAZ (tyrosine 3-monooxygenase/tryptophan 5-monooxygenase activation protein zeta)
- RPS12 (ribosomal protein S12)
- PABPN1 (poly(A) binding protein nuclear 1)
- JAK1 (Janus kinase 1)
- EPB41L2 (erythrocyte membrane protein band 4.1 like 2)
- RPS21 (ribosomal protein S21)
- NFKBIA (NFKB inhibitor alpha)
- NUMA1 (nuclear mitotic apparatus protein 1)
- B2M (beta-2-microglobulin)
- RPL4 (ribosomal protein L4)
- PYGL (glycogen phosphorylase L)
- DEK (DEK proto-oncogene)
- PDIA6 (protein disulfide isomerase family A member 6)
- RERE (arginine-glutamic acid dipeptide repeats)
- PRRC2C (proline rich coiled-coil 2C)
- PLEC (plectin)
- TPI1 (triosephosphate isomerase 1)
- FLNB (filamin B)
- LGALS1 (galectin 1)
- CAVIN1 (caveolae associated protein 1)
- IQGAP1 (IQ motif containing GTPase activating protein 1)
- MTMR3 (myotubularin related protein 3)
- MYL6 (myosin light chain 6)
- SMOC1 (SPARC related modular calcium binding 1)
- PCBP2 (poly(rC) binding protein 2)
- SMAD3 (SMAD family member 3)
- NACA (nascent polypeptide associated complex subunit alpha)
- HLA-C (major histocompatibility complex, class I, C)
- HNRNPA2B1 (heterogeneous nuclear ribonucleoprotein A2/B1)
- GANAB (glucosidase II alpha subunit)
- NHS (NHS actin remodeling regulator)
- FUS (FUS DNA/RNA binding protein)
- NUP58 (nucleoporin 58)
- CHN1 (chimerin 1)
- MYH9 (myosin heavy chain 9)
- MAML3 (mastermind like transcriptional coactivator 3)
- KIAA0319 (KIAA0319)
- RPL11 (ribosomal protein L11)
- RBM25 (RNA binding motif protein 25)
- TMSB4X (thymosin beta 4 X-linked)
- PDE8A (phosphodiesterase 8A)
- RPS19 (ribosomal protein S19)
- RPL36 (ribosomal protein L36)
- FAM107B (family with sequence similarity 107 member B)
- SFTPA2 (surfactant protein A2)
- PLS3 (plastin 3)
- PTMA (prothymosin alpha)
- CLU (clusterin)
- SF1 (splicing factor 1)
- KLF6 (KLF transcription factor 6)
- EIF4H (eukaryotic translation initiation factor 4H)
- AGAP1 (ArfGAP with GTPase domain, ankyrin repeat and PH domain 1)
- HDGF (heparin binding growth factor)
- NPTN (neuroplastin)
- NEBL (nebulette)
- MAP4 (microtubule associated protein 4)

Decreased expression (100):
- ROBO2 (roundabout guidance receptor 2)
- TXNRD1 (thioredoxin reductase 1)
- MT2A (metallothionein 2A)
- HSPA5 (heat shock protein family A (Hsp70) member 5)
- RPS2 (ribosomal protein S2)
- TFPI2 (tissue factor pathway inhibitor 2)
- GRAMD1B (GRAM domain containing 1B)
- ERBIN (erbb2 interacting protein)
- IER3 (immediate early response 3)
- TM4SF1 (transmembrane 4 L six family member 1)
- FTL (ferritin light chain)
- ERRFI1 (ERBB receptor feedback inhibitor 1)
- LANCL1 (LanC like glutathione S-transferase 1)
- NRG1 (neuregulin 1)
- BIRC3 (baculoviral IAP repeat containing 3)
- USP34 (ubiquitin specific peptidase 34)
- CALM2 (calmodulin 2)
- GAPDH (glyceraldehyde-3-phosphate dehydrogenase)
- ZNF207 (zinc finger protein 207)
- HDAC9 (histone deacetylase 9)
- PTP4A1 (protein tyrosine phosphatase 4A1)
- HSP90B1 (heat shock protein 90 beta family member 1)
- ITGB1 (integrin subunit beta 1)
- ARIH1 (ariadne RBR E3 ubiquitin protein ligase 1)
- KIF5B (kinesin family member 5B)
- NIPBL (NIPBL cohesin loading factor)
- SRGAP1 (SLIT-ROBO Rho GTPase activating protein 1)
- PFDN2 (prefoldin subunit 2)
- CLTC (clathrin heavy chain)
- SEMA3C (semaphorin 3C)
- PM20D1 (peptidase M20 domain containing 1)
- STC1 (stanniocalcin 1)
- GOLT1B (golgi transport 1B)
- NCEH1 (neutral cholesterol ester hydrolase 1)
- SLC38A2 (solute carrier family 38 member 2)
- ASPH (aspartate beta-hydroxylase)
- MARK3 (microtubule affinity regulating kinase 3)
- CSNK1A1 (casein kinase 1 alpha 1)
- ITCH (itchy E3 ubiquitin protein ligase)
- NTN4 (netrin 4)
- SENP6 (SUMO specific peptidase 6)
- TAF1D (TATA-box binding protein associated factor, RNA polymerase I subunit D)
- ACTR2 (actin related protein 2)
- CRIM1 (cysteine rich transmembrane BMP regulator 1)
- BICC1 (BicC family RNA binding protein 1)
- NPM1 (nucleophosmin 1)
- CXCL8 (C-X-C motif chemokine ligand 8)
- GORASP2 (golgi reassembly stacking protein 2)
- RPS25 (ribosomal protein S25)
- KYNU (kynureninase)
- GOLGA4 (golgin A4)
- UBXN4 (UBX domain protein 4)
- PUM2 (pumilio RNA binding family member 2)
- RAB10 (RAB10, member RAS oncogene family)
- ARID2 (AT-rich interaction domain 2)
- TASOR2 (transcription activation suppressor family member 2)
- UBASH3B (ubiquitin associated and SH3 domain containing B)
- PAPOLA (poly(A) polymerase alpha)
- MAPK8 (mitogen-activated protein kinase 8)
- FGG (fibrinogen gamma chain)
- PHLDA1 (pleckstrin homology like domain family A member 1)
- SRPK1 (SRSF protein kinase 1)
- LRPPRC (leucine rich pentatricopeptide repeat containing)
- ETS1 (ETS proto-oncogene 1, transcription factor)
- COXFA4L3 (cytochrome c oxidase associated subunit FA4L3)
- ECT2 (epithelial cell transforming 2)
- CFLAR (CASP8 and FADD like apoptosis regulator)
- FGB (fibrinogen beta chain)
- DSE (dermatan sulfate epimerase)
- GPATCH2L (G-patch domain containing 2 like)
- NLK (nemo like kinase)
- DGKD (diacylglycerol kinase delta)
- PLOD2 (procollagen-lysine,2-oxoglutarate 5-dioxygenase 2)
- CCL5 (C-C motif chemokine ligand 5)
- MAP1LC3B (microtubule associated protein 1 light chain 3 beta)
- CCT8 (chaperonin containing TCP1 subunit 8)
- XRCC5 (X-ray repair cross complementing 5)
- ARPP19 (cAMP regulated phosphoprotein 19)
- EIF5B (eukaryotic translation initiation factor 5B)
- WAPL (WAPL cohesin release factor)
- NFE2L2 (NFE2 like bZIP transcription factor 2)
- GPHN (gephyrin)
- HBP1 (HMG-box transcription factor 1)
- RPS27A (ribosomal protein S27a)
- ARMH4 (armadillo like helical domain containing 4)
- HIVEP2 (HIVEP zinc finger 2)
- ATAD1 (ATPase family AAA domain containing 1)
- TOR1AIP2 (torsin 1A interacting protein 2)
- GOLGB1 (golgin B1)
- ARF4 (ARF GTPase 4)
- TSC22D2 (TSC22 domain family member 2)
- RALGAPA1 (Ral GTPase activating protein catalytic subunit alpha 1)
- MSRB3 (methionine sulfoxide reductase B3)
- NFAT5 (nuclear factor of activated T cells 5)
- MTHFD2L (methylenetetrahydrofolate dehydrogenase (NADP+ dependent) 2 like)
- BTRC (beta-transducin repeat containing E3 ubiquitin protein ligase)
- SRP54 (signal recognition particle 54)
- VPS54 (VPS54 subunit of GARP complex)
- ABL2 (ABL proto-oncogene 2, non-receptor tyrosine kinase)
- VPS13B (vacuolar protein sorting 13 homolog B)
